Gene list: GPR133 knockdown 96h HT29
Species: Homo sapiens
Database: Enrichr library L1000 Kinase and GPCR Perturbations
Set type: genes differentially expressed after knockdown, knockout, mutation or overexpression of the named gene
Resource: https://clue.io/

Up-regulated or higher (300):
AANAT, ABCG5, ABHD6, ABO, ADAM20, AEN, ALCAM, ANP32B, APC2, ATP5MJ, B3GALT5, BACE2, BANF1, BBOX1, BDNF, BPTF, BRD7, BTBD7, BTRC, C11orf16, CACNA1E, CACNA2D1, CACNG5, CANT1, CARM1,
CBL, CC2D1A, CD2, CD244, CD27, CD5, CDC40, CDH18, CDH6, CDK14, CDKAL1, CDKL3, CDKL5, CEACAM8, CENPT, CEP152, CEP76, CFI, CGRRF1, CHPF, CHRD, CIITA, CLBA1, CLCN7, CLDN9,
CLK2, COLEC12, CPN2, CPVL, CRHR1, CRYBB2P1, CSF2RA, CTRL, CXCR5, CYP2C8, CYP2W1, CYP4A22, DCC, DDX18, DEF6, DENR, DIAPH2-AS1, DNAJB12, DNAJC15, DOCK5, DOHH, DPH2, DSCC1, DUS2, EBF2,
EIPR1, ERI2, FAM153A, FAM204A, FAM76A, FANCA, FBXL15, FBXO42, FMR1, FRS3, FZD8, G6PC1, GBX1, GFER, GGTLC2, GORASP2, GP1BB, GPR173, GRIA4, GRM1, GSK3A, H2AC16, H4C2, H4C4, HACL2,
HFE, HLA-DRB6, HMGA1, HNRNPH3, HOXA3, HOXA7, HOXB5, HOXB9, HOXD11, HOXD3, HRG, HSF2BP, HUWE1, IBTK, IFNGR1, IGHMBP2, IL16, IL5RA, INPP5K, INSIG1, INTS11, IPO8, IQGAP1, KCNA4, KCNIP1,
KCNIP2, KIF3B, KLHL26, KRT75, KYAT1, L2HGDH, LAMA1, LCK, LINC01558, LIPE, LMF2, LOC100506571, LOC339290, LSM2, LZTS3, MAFK, MAP4K1, MAP7D3, MAPK4, MATN1, MDH1, MEGF8, METTL8, MIA2, MINK1,
MMACHC, MMP20, MOK, MPHOSPH6, MRPL35, MRPS7, MRTFA, MT1G, MTF2, MTFR1, MXI1, MYL7, NDC1, NDOR1, NDUFAB1, NEMF, NEUROD1, NFATC3, NHERF4, NNMT, NOL12, NRG1, NRXN1, NSFL1C, NUDT21,
NUP42, OGFOD2, OGG1, OR3A3, OR5I1, ORC6, OSBPL7, PABPN1, PACSIN3, PANK4, PASK, PBX2, PCDHB12, PCDHGC3, PCGF1, PCID2, PCIF1, PDE1B, PEF1, PEX5, PHGDH, PHYHIP, PIK3R3, PIKFYVE, PIP5K1A,
PITX2, PLEKHO2, PLG, POF1B, POLE3, POLR1C, PPP1R10, PPP2R2B, PRMT2IP, PROZ, PRPF6, PRPSAP1, PRR7, PSMC5, PSME3IP1, QSER1, RAB31, RAB3GAP1, RAB3GAP2, RASGRF1, RBBP9, RECQL5, RMI1, RNF185, RNLS,
RPL39L, RPS19, RPS6KA4, RRP1, SARDH, SCLY, SCP2, SCT, SCUBE3, SEPTIN4, SERPINA3, SHC3, SLA, SLC12A3, SLC12A4, SLC1A4, SLC20A2, SLC25A28, SLC29A2, SLC35F6, SLC35H1, SLC6A11, SLC6A5, SLCO1B1, SMAD5-AS1,
SMIM8, SNRNP70, SNU13, SORBS3, SPACA1, SPP1, SPRED2, SRPRA, SSR2, STAM2, STOM, STRN, SULT1E1, SYT13, SZRD1, TACR1, TBX4, TEC, TECR, TFPT, TGFBRAP1, THAP11, THAP7, TIMM22, TMEM160,
TMEM223, TNFRSF9, TNPO3, TOP3B, TOX4, TRAPPC6A, TRBV10-2, TRMU, TRPM3, TSC22D4, TXLNA, UBFD1, UBQLN2, ULBP1, VSIG4, WAC, WARS2, WDR59, WDTC1, WRNIP1, ZBTB7A, ZCWPW1, ZFP64, ZFPL1, ZNF263

Down-regulated or lower (300):
ABT1, ACOT11, ACOXL, ADAM11, ADAM7, ADGRF1, ADGRL1, ADH7, ADRA1A, AGBL3, AGFG2, ALOX12, AMN, AMOT, ANKMY2, ANKRD7, ASAP1-IT1, ASIC2, ASTN1, ATF4, ATXN3L, AVPR1A, BAK1, BAZ2A, BTN2A1,
CABP2, CACNB4, CCNE2, CCR10, CD3E, CDC20, CDK7, CDYL, CENPM, CEP135, CFAP43, CHRNA1, CLN5, CNKSR1, CNTLN, COQ8B, CR1, CRCP, CRYBA1, CRYBA2, CRYGC, CTCF, CTLA4, CYP2R1, DCUN1D4,
DDX19A, DHX15, DIAPH2, DLC1, DNAI4, DNM1, DNM1L, DNM2, DOK4, DPY19L1P1, DPY19L2P2, DTL, DYNC1LI1, DYNLT1, EDDM3A, EEF1E1, EFCC1, EFNA2, EIF3F, EIF4G2, ELOA2, EMSY, ENOPH1, EPPIN, ERCC4,
ERN1, ESRP2, EXOSC1, EXPH5, FASTKD2, FBLN2, FBLN5, FBXO5, FER1L4, FLJ21369, FOLH1, FRMD1, GAPDH, GAS2L1, GLRA1, GNGT1, GNPDA1, GOLGA1, GOLGA6A, GP5, GPR15, GPR45, GTF2H1, H4C8, HGC6.3,
HIC1, HR44, HS3ST3B1, HSPG2, HTR1B, HTR3B, HYAL3, IFNA1, IGFALS, IGHV5-78, IGLV6-57, IHH, IMPG1, INSL3, ITGB3, JAK3, KBTBD4, KCNA3, KCNH1, KDM3A, KDM5A, KHDC1L, KIAA0319L, KRT35, KRTAP4-7,
KRTAP5-8, KRTAP5-9, LAMB4, LARP4B, LEP, LGALS8, LIMK2, LINC00260, LINC00328, LOC100499177, LRIT1, LTK, LYRM9, MAPK13, MAPKAPK2, MAPRE1, MARF1, MCC, MDH2, MEX3D, MFAP3L, MLPH, MPL, MST1R, MUC5B,
MVB12B, MYF5, MYO3A, N4BP1, N4BP3, NAA60, NAV3, NCAM2, NCSTN, NECAP2, NEIL1, NF2, NID2, NIN, NLGN4Y, NME8, NOTCH1, NPR2, NR2C1, NR2F6, NSUN6, ODF1, OPRM1, OR3A2, OR7C2,
OTOF, PAQR4, PCBD1, PCDHB17P, PDC, PDE6B, PDE6G, PDYN, PIAS3, PIK3CG, PLEKHG6, PLXNB2, PNLIP, PNMA2, POLR2J, POMZP3, PPEF2, PPP1R12A, PPP1R2C, PPP4R3B, PRKD1, PRP4K, PRRG2, PTBP1, PTK6,
RAB11FIP1, RAB15, RAMP3, RAPGEFL1, RASA3, RBMXL2, RHOBTB2, RLF, ROR1, RORB, RP2, RPL13, RPL13P5, RPL19, RPL23A, RPL37, RPL9, RPS10, RPS2, RPS23, RPS6, RPS6KA1, RTF1, RUVBL2, S100G,
SAA3P, SAE1, SDHB, SEC31A, SEPTIN8, SERTAD2, SH3BGR, SIAH1, SKIC3, SLC25A10, SLC35D1, SLC48A1, SLC4A1, SLC9A3, SLC9A6, SMARCA4, SMG7-AS1, SNTA1, SOHLH2, SOX30, SP2, SPANXC, SPATA6L, SPATS2L, SPIDR,
SPN, SPRR1B, SPTBN5, SREK1, SSRP1, ST20, ST3GAL4, STK38, STX3, SUCLG2, SUMO1, TACC1, TAFAZZIN, TCL6, TCP10L3, TGM1, TMF1, TMPRSS2, TNFRSF4, TNIP2, TP53AIP1, TPM4, TPPP, TPT1, TRAV8-3,
TRBC2, TRIM38, TRIM68, TRRAP, TSC22D3, TSPY1, TTLL4, TUG1, UBE2A, UBR4, UNKL, UQCRFS1, USP27X, VENTXP1, WASHC4, WTAP, YARS2, ZBTB43, ZFY, ZNF205-AS1, ZNF257, ZNF440, ZNF550, ZNF75D, ZNF814
